# glucosamine

Organism: Homo sapiens
Source: Harmonizome dataset LINCS L1000 CMAP Chemical Perturbation Consensus Signatures
Set type: small molecule perturbation
Association: gene-small molecule associations by differential expression of gene following small molecule perturbation
Measurement: gene expression by L1000 assay

Increased expression (3):
NFKBIB, DFFB, E2F2
